Organism: Homo sapiens
Source: Harmonizome dataset CMAP Signatures of Differentially Expressed Genes for Small Molecules
Set type: small molecule perturbation
Association: gene-small molecule associations by differential expression of gene following small molecule perturbation
Measurement: gene expression by microarray

Increased expression (99):
AAMDC, ALDH6A1, APBB2, ARG2, ARHGAP29, ARHGEF3, ARMC9, ASMTL, AVPI1, BIK, BLVRA, CAMSAP2, CASP9, CCS, CCSER2, CD59, CDKL3, CEP68, CGRRF1, CPNE3, CREB3, CRISPLD2, CRY2, CSRNP2, CTNS,
CXADR, CYB5R1, CYFIP2, CYP2R1, CYRIA, DNAAF1, DNAJB1, DNAJC6, DOCK4, DYRK3, ECI2, EFNA4, EFNB2, EPAS1, F11R, FNBP1L, FUCA1, GAS2L1, GCDH, GIPC1, GLRX, GM2A, H1-0, HEY1, ID2,
IFI30, IFT56, INA, ITIH4, KIAA0513, KIF5C, MAK, MAP2K6, MAPRE2, MARCKS, MCOLN1, MLF1, MPZL1, MYBL1, NEU1, NMRK1, PADI2, PALLD, PCYOX1, PDE4DIP, PLS1, POLB, POLR2L, POR, POU4F1,
RAB40B, RGL1, RIMS3, RMC1, RND1, RNF25, RPS6KA2, RRAS, SCML1, SERPINB9, SERPINI1, SHFL, SPTAN1, ST3GAL5, STXBP1, TESK2, TPMT, TSPAN13, TTLL1, TUBB2A, TUFT1, WDR19, ZC2HC1A, ZSCAN16

Decreased expression (98):
- ADNP (activity dependent neuroprotector homeobox)
- ARHGAP45 (Rho GTPase activating protein 45)
- ATP8B4 (ATPase phospholipid transporting 8B4 (putative))
- BAG2 (BAG cochaperone 2)
- BCOR (BCL6 corepressor)
- BDH1 (3-hydroxybutyrate dehydrogenase 1)
- CASD1 (CAS1 domain sialic acid O acetyltransferase 1)
- CBFA2T3 (CBFA2/RUNX1 partner transcriptional co-repressor 3)
- CCL2 (C-C motif chemokine ligand 2)
- CCL4 (C-C motif chemokine ligand 4)
- CD14 (CD14 molecule)
- CD69 (CD69 molecule)
- CDT1 (chromatin licensing and DNA replication factor 1)
- CEBPE (CCAAT enhancer binding protein epsilon)
- CLEC5A (C-type lectin domain containing 5A)
- CLEC7A (C-type lectin domain containing 7A)
- CTCF (CCCTC-binding factor)
- CTPS1 (CTP synthase 1)
- CUL1 (cullin 1)
- CXCL8 (C-X-C motif chemokine ligand 8)
- CYP20A1 (cytochrome P450 family 20 subfamily A member 1)
- CYTIP (cytohesin 1 interacting protein)
- DENND4B (DENN domain containing 4B)
- EVI2B (ecotropic viral integration site 2B)
- FAM216A (family with sequence similarity 216 member A)
- FCGR1BP (Fc gamma receptor Ib, pseudogene)
- FGR (FGR proto-oncogene, Src family tyrosine kinase)
- FMNL1 (formin like 1)
- FXN (frataxin)
- GFI1 (growth factor independent 1 transcriptional repressor)
- GPR18 (G protein-coupled receptor 18)
- GPR183 (G protein-coupled receptor 183)
- IFNGR2 (interferon gamma receptor 2)
- IRAG2 (inositol 1,4,5-triphosphate receptor associated 2)
- JADE1 (jade family PHD finger 1)
- KCNA3 (potassium voltage-gated channel subfamily A member 3)
- KCNN4 (potassium calcium-activated channel subfamily N member 4)
- KEAP1 (kelch like ECH associated protein 1)
- LCP2 (lymphocyte cytosolic protein 2)
- LMNB1 (lamin B1)
- LMO2 (LIM domain only 2)
- LOC100129361
- LRP8 (LDL receptor related protein 8)
- LYL1 (LYL1 basic helix-loop-helix family member)
- MEIS2 (Meis homeobox 2)
- MEPCE (methylphosphate capping enzyme)
- MID1IP1 (MID1 interacting protein 1)
- MPDU1 (mannose-P-dolichol utilization defect 1)
- MS4A6A (membrane spanning 4-domains A6A)
- MSL1 (MSL complex subunit 1)
- NETO2 (neuropilin and tolloid like 2)
- NFE2 (nuclear factor, erythroid 2)
- NMI (N-myc and STAT interactor)
- NSMAF (neutral sphingomyelinase activation associated factor)
- NUDT15 (nudix hydrolase 15)
- P2RY2 (purinergic receptor P2Y2)
- PARP4 (poly(ADP-ribose) polymerase family member 4)
- PARP8 (poly(ADP-ribose) polymerase family member 8)
- PECAM1 (platelet and endothelial cell adhesion molecule 1)
- PLEKHA2 (pleckstrin homology domain containing A2)
- PON2 (paraoxonase 2)
- PRRG4 (proline rich and Gla domain 4)
- PTER (phosphotriesterase related)
- PTPN6 (protein tyrosine phosphatase non-receptor type 6)
- PTPN7 (protein tyrosine phosphatase non-receptor type 7)
- PTPN9 (protein tyrosine phosphatase non-receptor type 9)
- RASSF2 (Ras association domain family member 2)
- RCBTB2 (RCC1 and BTB domain containing protein 2)
- RGS19 (regulator of G protein signaling 19)
- RPRD2 (regulation of nuclear pre-mRNA domain containing 2)
- SCMH1 (Scm polycomb group protein homolog 1)
- SETD1B (SET domain containing 1B, histone lysine methyltransferase)
- SLA (Src like adaptor)
- SLC29A2 (solute carrier family 29 member 2)
- SMG9 (SMG9 nonsense mediated mRNA decay factor)
- SNHG3 (small nucleolar RNA host gene 3)
- SPRY2 (sprouty RTK signaling antagonist 2)
- SREK1 (splicing regulatory glutamic acid and lysine rich protein 1)
- TARP (TCR gamma alternate reading frame protein)
- TASL (TLR adaptor interacting with endolysosomal SLC15A4)
- TGIF1 (TGFB induced factor homeobox 1)
- TNFRSF1A (TNF receptor superfamily member 1A)
- TNIP1 (TNFAIP3 interacting protein 1)
- TRAC (T cell receptor alpha constant)
- TRIB3 (tribbles pseudokinase 3)
- TRIM13 (tripartite motif containing 13)
- TRIM22 (tripartite motif containing 22)
- TRIM8 (tripartite motif containing 8)
- TXNDC15 (thioredoxin domain containing 15)
- UBXN8 (UBX domain protein 8)
- WT1 (WT1 transcription factor)
- WT1-AS (WT1 antisense RNA)
- XBP1 (X-box binding protein 1)
- ZC3H4 (zinc finger CCCH-type containing 4)
- ZEB2 (zinc finger E-box binding homeobox 2)
- ZNF350 (zinc finger protein 350)
- ZNF573 (zinc finger protein 573)
- ZNF692 (zinc finger protein 692)

Gene list: trichostatin A-1175
